# OLR1 OE human GSE13139 sample 459

Organism: Homo sapiens
Source: Enrichr library Gene Perturbations from GEO
Set type: genes differentially expressed after knockdown, knockout, mutation or overexpression of the named gene
Resource: http://www.ncbi.nlm.nih.gov/geo/

Up-regulated or higher (372):
RPL14, DNAJB11, PYGL, BASP1, RPL12, GABARAP, ACTN4, PFN2, SELENOS, PSMB1, TTYH3, MT1F, FBL, NDUFA12, ATP6V0C, JAGN1, H2AZ1, JUP, GOT2, ACTN1, MORF4L1, DIABLO, CEP170B, GET1, TP53,
MSMO1, GAS5, SUB1, RNPS1, TUBB, UQCRC1, RGS2, S100A11, SND1, PSMB3, KARS1, DHX15, TKT, ACAT2, EFEMP1, SLIRP, CALR, STRAP, LASP1, SGK1, MAPK6, PCBP4, RBM42, ATP5F1B, YBX1,
SRP9, HYOU1, GPX1, CITED4, CSTF3, CYFIP1, MYL12A, TRIP6, LAMA5, S100A16, C19orf33, ASCC3, UBL5, SEC23A, B4GALT5, MGRN1, PARP1, GPI, SHC1, TAGLN2, EI24, CRIP2, EEF1B2, ATP5F1A, FASN,
FAM193A, RPL13, DDX5, IDI1, FDFT1, MRPL18, MICALL1, PGD, PRDX6, HARS1, HSP90B1, PSMD10, E2F7, HERPUD1, DPM1, PFKP, ARFIP2, DDX39B, PSMD2, TAF6, CDKN1A, CCN1, TNFAIP3, EPHA2, UGCG,
TUFM, POLR2H, SUGCT, ITM2B, TRIAP1, NAA50, EIF3H, PSAT1, RPS20, ISG15, ADIRF, RPS29, IARS2, NDUFAB1, NAE1, RPS27L, IER3, NINJ1, PCBP1, SERF2, ILF2, SEC13, ILK, RNASEK, ZNF580,
MARCKSL1, BEX3, PPP1R15A, STING1, NCOA4, LOC728825, RSL24D1, PLD3, PDIA6, POLR2G, IRF2BPL, MLF2, NAXD, ID3, NDUFB4, TCEAL9, IGFBP7, PFN1, TYMS, FAM50A, VPS4B, FKBP1A, C12orf57, CHST14, CAVIN1,
ITPA, MRPL49, NORAD, MICOS10, STARD4, SIGMAR1, BLOC1S2, CMSS1, TIMMDC1, CTPS1, HMGN1, GDF15, NDUFA13, SSR2, TRA2B, CHCHD2, SF3B4, CYSTM1, MRPS21, HSPG2, CDIP1, SSR4, TMEM258, PPCS, TRIM22,
TMSB10, SNRPG, SLC25A5, HSPE1, TMEM263, SRSF2, EMC6, RPL26, DYNLRB1, RND3, DDB1, NCAPG2, PARP4, PLAT, FLNA, RPL18AP3, NDUFB10, CD81, NAA38, FBN2, SNHG32, SAP18, SNHG8, CNN3, PPIB,
ATP5MG, ADRM1, MED15, NEDD8, SEC61G, MAP1S, DHCR24, FBLIM1, HPCAL1, SEC31A, SEC11A, CRELD2, SERPINE1, AXL, RPL22, RPS27A, SAT1, VPS37B, MORF4, SH3BGRL3, HADHB, MRPL33, AMZ2, FIS1, MYH9,
TSPO, CAPN2, RPL13A, CIAO2B, NBPF20, RBM23, TUBA1A, UBE4A, PSMB6, MRPS28, MAP7D1, PUF60, PLSCR4, ASF1B, ISCU, SEM1, RBBP7, GNG10, LRRC59, LCLAT1, RHOC, GADD45A, NAP1L1, NDUFAF2, ECSCR,
FDXR, MIR1244-3, PDLIM1, MICOS13, VDAC1, HMGB1, YY1, FSCN1, EIF4EBP1, MCM3, SLC25A3, CTBP1, SUSD6, EEF2, COX7A2, AP2M1, GGCT, RPL41, SNRPB2, SF3A1, ZYX, RAB1A, MTHFD2, FN3KRP, CFL1,
CES2, MAGED1, ICAM2, TXNL4A, PTX3, RAC2, CENPW, RRM2, ADI1, ACLY, UFD1, SRGN, CDK2AP1, TMEM167A, GSTO1, PRMT1, GPX4, NOP53, PRKCSH, KGD4, HSPA5, TOMM7, AKR1B1, TP53I3, SMC4,
CAPZA1, ATP6V0B, MSN, ZMAT3, YTHDF1, CD99, HMGA1, CBFB, PDCD6IP, ORAI3, H1-0, BAX, CSRP1, IGFBP4, AK3, KRT10, HNRNPAB, KDELR2, ATP5MC3, SUMO3, KRT18, ALDOA, CDC123, PSMA4, UGDH,
GNAI2, RPS21, DDIT4, TAPBP, RPL36A, SELENON, PLS3, ARF4, XRCC5, PALLD, FHL2, THOC3, RRS1, POLR2L, LAMTOR1, FADS2, TSPAN3, SEPTIN2, BTF3, BSCL2, FOSL1, RPA1, PARK7, RPS25, PRSS23,
TUSC1, EIF3CL, SMTN, FXYD5, FDPS, TMED9, RPL3, TSEN34, DYNC2I2, VCL, UPP1, ATP5PB, GPR87, EIF4H, SPCS1, NOP58, GNPNAT1, HNRNPK, COX6C, PTBP1, NDUFS5, UQCR11

Down-regulated or lower (228):
ACTB, ALYREF, ANP32B, ANXA2, ANXA2P2, AP2S1, APOBEC3C, ARPC1A, ARPC2, ASNSD1, ATP1B3, ATP5F1C, ATP6V1F, ATXN10, BCAP31, BRK1, BUB1B, CAPNS1, CCDC47, CCN2, CCT2, CCT4, CCT5, CCT7, CD82,
CDK17, CMC2, COL4A2, COMMD1, COX16, COXFA4, CSNK2B, CTSB, CUTA, DAG1, DAZAP2, DCAF6, DDOST, EBNA1BP2, EEF1A1, EEF1A1P9, EEF1G, EIF1, EIF3G, EIF3L, EIF5, EOLA1, EOLA2, ERH, FAM177A1,
FEN1, FSTL1, FTH1, FTL, GANAB, GAPDH, GBE1, GDI2, GINM1, GLB1, GMNN, GNB1, GNG5, GTF2F1, GTF3C6, H4C3, HIF1A, HLA-C, HMGN2, HMGN3, HNRNPA1P10, HNRNPC, HSP90AA1, HSPA1A, HSPA8,
IARS1, ID1, IFI27, IFITM2, IFITM3, IGFBP2, ITGA5, KIF5B, KLF10, KPNA2, LAMP1, LDHA, LDHB, MAP2K1, MCM7, MDM2, MIR4435-2HG, MMP24OS, MRFAP1, MRPL17, MRPS24, MT-CO1, MT-CO2, MT-ND2, MT-ND4,
MT1E, MT1H, MT1HL1, MT1X, MTCH1, MTIF2, MX1, MYL12B, NACA, NAXE, NBPF10, NBPF11, NBPF14, NBPF15, NDUFB11, NDUFC2, NDUFS3, NDUFV2, NEK7, NME1, NOMO2, NOP10, NSA2, OAZ1, OXSR1,
PABPC3, PCLAF, PDGFC, PEA15, PEF1, PHB2, PIGY, PKD1P1, PLK2, PLP2, PNRC2, POLR2J, PPP1CC, PRDX1, PSMC5, PSMD14, PTDSS1, PTGES3, PTMA, PTMAP5, PTP4A2, PTTG1, PTTG1IP, QARS, RAB10,
RAN, RAP1A, RHOA, RPL13AP6, RPL15, RPL17, RPL18, RPL19, RPL21, RPL22L1, RPL23, RPL23A, RPL24, RPL30, RPL32, RPL34, RPL35, RPL37A, RPL39, RPL5, RPL8, RPLP0P6, RPLP2, RPN2, RPS13,
RPS14, RPS15, RPS19, RPS24, RPS3, RPS5, RPS6, RPS8, RPS9, RPSA, SAE1, SEC31B, SERTAD1, SET, SETP4, SF3B5, SLC25A46, SNAPIN, SNHG6, SNRNP25, SNRPB, SNRPF, SPOCK1, SSB, SSRP1,
SUMO2, SUMO4, TCEAL3, TIMP1, TMA7, TMEM59, TMSB4X, TNFRSF12A, TOP1, TOP2A, TRIOBP, TRIP12, TUBA1C, TUBB6, TXNIP, UBE2C, UBE2E1, UBE2E3, UBE2S, UCHL3, UQCRB, VBP1, VDAC3, VIM, VKORC1,
VOPP1, WSB2, XRCC6

Study: GSE13139
